Set: CRCGN014_HEPG2_24H:O22
Species: Homo sapiens
Database: Harmonizome dataset Carcinogenome Chemical Perturbation Carcinogenicity Signatures
Description: vinyl toluene 39.6 um perturbation at 24 h in HEPG2 (Carcinogenome)
Set type: small molecule perturbation
Association: gene-small molecule perturbation associations by differential expression of gene following small molecule perturbation
Measurement: gene expression by L1000 assay

Increased expression (15):
- INPP4B (inositol polyphosphate-4-phosphatase type II B)
- CHN1 (chimerin 1)
- MAP7 (microtubule associated protein 7)
- PMM2 (phosphomannomutase 2)
- WDR7 (WD repeat domain 7)
- AGL (amylo-alpha-1,6-glucosidase and 4-alpha-glucanotransferase)
- ADAM10 (ADAM metallopeptidase domain 10)
- PIGB (phosphatidylinositol glycan anchor biosynthesis class B)
- IKBKE (inhibitor of nuclear factor kappa B kinase subunit epsilon)
- NSDHL (NAD(P) dependent 3-beta-hydroxysteroid dehydrogenase NSDHL)
- ZNF589 (zinc finger protein 589)
- EPHA3 (EPH receptor A3)
- ZFP36 (ZFP36 zinc finger CCCH-type)
- ABHD6 (abhydrolase domain containing 6, acylglycerol lipase)
- PDLIM1 (PDZ and LIM domain 1)

Decreased expression (16):
- PKIG (cAMP-dependent protein kinase inhibitor gamma)
- CDC20 (cell division cycle 20)
- CNDP2 (carnosine dipeptidase 2)
- TMEM109 (transmembrane protein 109)
- FGFR4 (fibroblast growth factor receptor 4)
- MRPS2 (mitochondrial ribosomal protein S2)
- CHIC2 (cysteine rich hydrophobic domain 2)
- PTPRK (protein tyrosine phosphatase receptor type K)
- HMGCS1 (3-hydroxy-3-methylglutaryl-CoA synthase 1)
- MTA1 (metastasis associated 1)
- RPS5 (ribosomal protein S5)
- CCP110 (centriolar coiled-coil protein 110)
- RNF167 (ring finger protein 167)
- STAP2 (signal transducing adaptor family member 2)
- NRIP1 (nuclear receptor interacting protein 1)
- PECR (peroxisomal trans-2-enoyl-CoA reductase)
